Organism: Homo sapiens
Source: Harmonizome dataset LINCS L1000 CMAP Chemical Perturbation Consensus Signatures
Set type: small molecule perturbation
Association: gene-small molecule associations by differential expression of gene following small molecule perturbation
Measurement: gene expression by L1000 assay

Increased expression (354):
NENF, RUVBL1, RPS13, LRPAP1, CSNK2A2, RPS14, TNK1, DRAP1, LY6G6D, MRPL12, GALE, PYCR1, UBE2C, RPS15, DMRT1, ANP32B, LLGL1, NGF, GPR35, OR10H1, DAPK2, CELP, BFSP1, AURKC, DLX6,
ADCY3, ZNF669, WFDC8, NFKBIA, SF3B4, ERAL1, ACTL7B, HSD17B3, CR2, NKX3-1, CHST3, HOXC13, SOCS7, PPIEL, STK11, CACFD1, DDX51, VPS26A, TNP1, ZFPL1, KCNJ9, ACAN, SSBP3, PIWIL2, FPGS,
CADM4, ALDH3A2, RBMS3, RAB3IL1, ATP8B2, KIF25, MAPRE3, CA11, RBPJL, PSEN2, KLHL27, POU3F4, AVPR1A, PLOD3, GLRA2, SNF8, ABCG4, CRYBB3, RNF141, HCP5, WDR1, CRYAB, PIGT, CNPY3, CYP26B1,
TSPY1, WNT11, GPD2, KCNG1, KLHL1, MATN4, PRKCSH, ELP3, PDCD2, PCDH12, ZNF821, CDKAL1, CLIP2, EEF1AKMT2, TRPV4, ATP1B1, GSR, COL11A2, PMS2P4, UGGT1, SIRPG, LRRC61, LIMD2, ILRUN, FSTL3,
USF2, ST7L, KIF2C, HOXC8, HLA-F, HTATSF1, SEPTIN4, SCMH1, RPLP0, DRG2, FGF21, MED12, SENP3, GNL1, FGF17, CCL19, PRB3, TRAT1, HTR5A, NFIX, COL4A3, HCN2, CTCF, PEX6, FCER2,
KANSL3, FYN, CDH22, PLCD1, GPR37L1, SMG6, PCDHGA1, MLEC, PYGB, MGAT5, IL36A, TNR, FIBP, ABHD14A, TSPAN15, GAST, NTF3, NEUROG1, OXCT2, VPS51, IL17B, PTPN2, PLA2G2D, TFDP3, PROP1,
SASH3, MAFK, CRTAM, ABCA11P, DTNB, ABCF2, CST3, PYY2, ALX3, SAC3D1, OPA3, MRPL28, GIMAP5, LIMK1, MBL1P, KEL, NFKBIL1, NIPAL3, RFX2, RPS27, LPCAT3, WRN, SNX17, OTOR, TOM1L2,
BCL2L11, SCN5A, PTPN6, INO80D, PPFIA4, KRT33B, HSD17B10, TRO, PPP2R1A, ANTXR1, HMGN3, KIF1C, ASXL1, VAV1, DBH, ID3, BRMS1, DYRK1B, MAP3K19, PLOD1, CCL21, SZT2, MAPKAP1, NOX1, HOXD10,
CCDC85B, RBM4, CDA, TSR2, NUDCD3, SMARCD3, CLU, ERI3, MLXIPL, TP53TG5, POM121, HDAC6, RASSF1, NDRG4, NHLH2, IBA57, ZFR2, GLB1L, RABGGTA, UXT, CHPF2, GLP1R, GRM4, DPP3, RNF220,
ICAM4, NOVA2, CA5BP1, TBC1D1, PLA2G2A, CLCN1, ABCC3, ERCC2, TRIM31, PPIE, DNAJB5, ATPAF2, RNF24, DIRAS3, ZCWPW1, RND2, POFUT1, METTL13, UBASH3A, CNTN2, EPHX1, DCPS, GRK6, CD8B, BCL2L1,
HROB, AOC1, ETFB, OAZ3, DHX34, TPD52L1, H2AP, SNRNP200, CNMD, AMELY, RARG, CIZ1, PFKFB4, STX10, MYBPC3, RCC1, TAF6L, SIGLEC15, CDX2, BMP8B, C22orf31, MECR, FDFT1, RPL7, NPLOC4,
KCTD17, COLQ, MOCS1, TMEM74B, PSG7, EPAS1, PSMB1, RPS4X, MMP9, IFT140, IVNS1ABP, BEGAIN, THEMIS2, ACTA2, RAD51D, MARCHF6, S100A3, DNASE1, SOD2, PRAMEF12, DDAH2, DEDD, IGLL1, ODF1, FKBP4,
RRAGD, EIF4G2, PSORS1C1, LGI2, NBR2, STIM1, DYNC1I1, ZNF79, GADD45A, RPLP1, RAMP2, ST6GAL1, DSCAM, NPPB, GRWD1, HLA-B, COXFA4L2, PCDHB13, NAP1L4, TMSB4Y, IRF2BP1, COX7A1, KANK3, POLD2, MYH11,
CD38, CPPED1, BLCAP, HLA-C, MRAS, AKIRIN1, SCN1B, MAP1B, USP11, WWP2, CDK9, AAAS, GEMIN8, NKX2-8, DDX54, CCT7, BSCL2, PRR4, RPS6, IDUA, SLC22A17, GJD2, SMURF1, PXDC1, LMO1,
YBX2, NOS2, TTC4, PSMG2

Decreased expression (253):
VDAC1, SNRPF, EPHB4, ATF5, ADAM8, LRIG1, CD320, EPRS1, BRCA2, GK3, SMC4, PLEKHA5, UQCRQ, CYP19A1, HELLS, CNDP2, RPA4, TRPV5, FMO1, SEMA4A, FAM20B, DCTD, H4C1, AKT3, GOLGA4,
AJAP1, PPWD1, ZBED4, RNF111, DDIT3, ARHGEF26, PLAT, SDS, NETO2, LAD1, FANCI, CANT1, TNFSF13B, CRLF2, CDC45, FBXL7, SCAF4, NIT2, NOP10, USP29, DEPDC1B, GUCY2F, AFF1, FUT8, MBOAT7,
FCF1, CALML5, PTPN13, UQCR11, MLANA, TRPC6, KIN, PMEL, RAI14, SLC15A3, MAB21L4, ZCCHC2, IFIT2, ELOVL2, EXOC6B, SP110, GPR15, KLRB1, MCM5, NDUFA6, IL33R, MC5R, CRELD2, SKP2, ZC3HAV1,
HS3ST2, FSTL1, NRTN, ADH6, MAGOHB, CAND1, PHKB, PIK3R3, ACKR4, RBX1, LYZL6, FAM174B, CEP152, LINS1, SERPINB7, ATP6V1D, RPGR, UBE2D2, UNC93A, CENPU, RIOK2, EOLA1, EPHX3, AADAC, KAT6B,
RNPS1, SERPINB2, ENTREP2, IRAK3, UBE3A, NIPSNAP3B, TYRP1, STXBP6, SIGLEC1, SLC7A9, HEATR3, PTK2, CCR4, PARP8, NOAZFP, ODR4, CRHBP, OLAH, THUMPD2, MELK, PARP2, KCNN2, SLC24A3, PIGH, NOL4,
JAKMIP2, TRIP11, SMURF2, ZNF184, APC, DUSP11, RASAL1, TIAM2, FCER1A, EAF2, MFAP3, PCDHGB5, SDF2L1, MC4R, TOGARAM1, FCGR3B, LDB2, APBB3, S100A11, RUNX3, MGST2, TPP2, CD86, GNAQ, CEL,
SGCD, LRRC17, KCNV1, CSF2RB, NR1H4, MRPL40, SLC46A3, CEP15, SNRPA1, CREM, CEP55, CLIC4, CHRNA6, SEC61B, CDH9, ACYP1, AQR, BMP2K, LTN1, EOLA2, STX17, HSPA1A, NDUFA1, YTHDC2, PON2,
CXCR2, DERA, EIF3J, SERPINB4, SERF2, TLR3, TTC23, HAO2, FKBP11, BPTF, STC1, RAD51AP1, OR2S2, RAVER2, MRPL36, SERPINA6, DICER1, TAS2R1, ZNF75D, CCR1, H3C1, IFIH1, PPBPP2, TTC1, MC2R,
TAAR2, UTP3, MIA3, H2BC3, PBLD, CD55, LRRFIP1, RPL22, REXO2, CNTLN, SFRP1, MDH1, CPA3, SQOR, FCGR2A, SETD5, TRA2A, SSR2, KLF8, CNOT2, ADPGK, PRODH, ARPC2, GJB5, KIF24,
MPHOSPH6, PBX1, TMEM97, TRIO, SPCS3, GOLGA5, GNAS, DCLK2, DCT, ICMT, BBOX1, LGR5, PAX4, THSD4, VNN2, CIAPIN1, SCTR, FMO5, AFF2, NPHP4, ZSCAN32, MFAP1, ADGRG6, KIAA1549L, SEMA3A,
HIGD1A, TNFRSF25, GBA3

Gene list: BRD-K16304302
